Set: CPC006 NCIH596 6H-BRD-K25737009-40.0
Species: Homo sapiens
Database: Enrichr library LINCS L1000 Chem Pert
Set type: genes differentially expressed after treatment with a drug or compound
Resource: https://clue.io/

Up-regulated or higher (118):
ATP2B1, CDK13, CACNG5, LIMCH1, PAX8, UBE2C, NQO2, BLVRB, ST6GAL1, SLC29A1, PLSCR2, NPAS1, XK, DDX28, ENPP1, MARS1, AAK1, ACKR4, ZNF586, PAIP1, KIF5C, CDC40, HDAC6, ATXN2L, CYP51A1,
ARID1A, LMX1B, ITPKA, SLC30A10, EMC7, GAR1, DICER1, TAF4, SH3BP5, ACLY, KAZALD1, CDH3, VWA7, LMO4, NALF2, TJP1, JPT2, HERC6, PLS3, MPIG6B, AP2S1, C5, CYP3A43, HOMER2, BAP1,
CACNB1, RFX1, HEMK1, ARHGDIA, STX1A, GINS3, UNC93B1, ZNF287, BTBD3, PLEKHH3, H3C11, CCL25, ASMTL-AS1, LDLRAP1, FSCN1, CACNG4, REG1CP, EPHA3, ATP11B, LTA, ERBB3, GPR22, CA14, MAU2, CASC3,
MYBL2, MSX1, COPZ2, ATP2A3, FAM149B1, ATP13A1, CLN8, CDC14B, NUDT7, CDKN1C, ANP32A, HNF4A, NALF1, ADCYAP1, PRKAG2, PLP1, DNAI2, SLC38A6, TFEB, MNAT1, LSM14A, AOX1, G6PC2, SMNDC1, PSORS1C2,
HEY1, JUN, CDC14A, IL17RC, BAHCC1, PHKB, AGL, CA4, TRIM13, CDV3, UBQLN2, PTK2B, IFNA2, CRABP1, EGF, HNF4G, NXT1, FBXL12

Down-regulated or lower (63):
ABCD1, ADK, ADO, ALDH6A1, ANGEL2, ANK2, APRT, ASAH1, ASF1A, BBIP1, C2orf68, CD247, CD81, CDC16, CENPC, CLEC16A, COMT, COPB2, COX5A, CR2, CTTN, DAXX, DCAF8, DCTN3, DDAH1,
DEGS1, DICER1, DTNB, EHD2, EIF5B, ELAVL1, EMC8, EML3, GATA3, GFPT1, GMFB, GRM1, HFE, HLA-DRA, HSPA1A, IFRD1, IFT74, IL16, KDSR, LHCGR, LHX1, MACF1, NCK2, NTRK2, PCCB,
PDZK1, PLK1, POP4, PPFIBP2, PPIA, PRR16, PTPRK, RNPS1, SESN1, STAT5B, SUGCT, TMEM267, VCL
